Gene list: LJP006 MCF7 3H-CGP-60474-0.12
Species: Homo sapiens
Database: Enrichr library LINCS L1000 Chem Pert
Set type: genes differentially expressed after treatment with a drug or compound
Resource: https://clue.io/

Up-regulated or higher (61):
- CDH2 (cadherin 2)
- AK2 (adenylate kinase 2)
- KRT18 (keratin 18)
- PRDX3 (peroxiredoxin 3)
- GPM6A (glycoprotein M6A)
- TMEM45A (transmembrane protein 45A)
- ADD3 (adducin 3)
- ISG15 (ISG15 ubiquitin like modifier)
- LOC100272216
- TSPAN7 (tetraspanin 7)
- CLGN (calmegin)
- CD59 (CD59 molecule (CD59 blood group))
- MS4A4A (membrane spanning 4-domains A4A)
- SPG11 (SPG11 vesicle trafficking associated, spatacsin)
- PRDX2 (peroxiredoxin 2)
- RAB2A (RAB2A, member RAS oncogene family)
- MAP1B (microtubule associated protein 1B)
- IFI6 (interferon alpha inducible protein 6)
- TFPI (tissue factor pathway inhibitor)
- FKBP1A (FKBP prolyl isomerase 1A)
- LIMCH1 (LIM and calponin homology domains 1)
- CHN1 (chimerin 1)
- TGM2 (transglutaminase 2)
- SEL1L3 (SEL1L family member 3)
- CCL20 (C-C motif chemokine ligand 20)
- DNAJC10 (DnaJ heat shock protein family (Hsp40) member C10)
- CXCL8 (C-X-C motif chemokine ligand 8)
- CXCL2 (C-X-C motif chemokine ligand 2)
- STEAP1 (STEAP family member 1)
- BSG (basigin (Ok blood group))
- PLAT (plasminogen activator, tissue type)
- ENO1 (enolase 1)
- IFITM3 (interferon induced transmembrane protein 3)
- CFB (complement factor B)
- NMU (neuromedin U)
- RPS11 (ribosomal protein S11)
- CSTA (cystatin A)
- C3 (complement C3)
- CFD (complement factor D)
- TREM1 (triggering receptor expressed on myeloid cells 1)
- POLR2E (RNA polymerase II, I and III subunit E)
- SEMA3A (semaphorin 3A)
- LPL (lipoprotein lipase)
- SORD (sorbitol dehydrogenase)
- TCFL5 (transcription factor like 5)
- SERPINA3 (serpin family A member 3)
- KHDRBS3 (KH RNA binding domain containing, signal transduction associated 3)
- PLS3 (plastin 3)
- PLA2G2A (phospholipase A2 group IIA)
- SCGB1A1 (secretoglobin family 1A member 1)
- PGK1 (phosphoglycerate kinase 1)
- UNC13B (unc-13 homolog B)
- IFITM1 (interferon induced transmembrane protein 1)
- SRPX (sushi repeat containing protein X-linked)
- ALDH1A3 (aldehyde dehydrogenase 1 family member A3)
- FOLR1 (folate receptor alpha)
- GPX3 (glutathione peroxidase 3)
- HSD17B4 (hydroxysteroid 17-beta dehydrogenase 4)
- EIF5A (eukaryotic translation initiation factor 5A)
- CXCL1 (C-X-C motif chemokine ligand 1)
- HAL (histidine ammonia-lyase)

Down-regulated or lower (96):
- ADM (adrenomedullin)
- ADO (2-aminoethanethiol dioxygenase)
- ARID4B (AT-rich interaction domain 4B)
- ASF1A (anti-silencing function 1A histone chaperone)
- AURKA (aurora kinase A)
- AUTS2 (activator of transcription and developmental regulator AUTS2)
- BAG5 (BAG cochaperone 5)
- BAMBI (BMP and activin membrane bound inhibitor)
- BCOR (BCL6 corepressor)
- BLCAP (BLCAP apoptosis inducing factor)
- CCNE2 (cyclin E2)
- CDC25A (cell division cycle 25A)
- CDC25B (cell division cycle 25B)
- CDCA4 (cell division cycle associated 4)
- CEBPA (CCAAT enhancer binding protein alpha)
- CEBPB (CCAAT enhancer binding protein beta)
- CHSY1 (chondroitin sulfate synthase 1)
- DBF4 (DBF4-CDC7 kinase regulatory subunit)
- DDIT4 (DNA damage inducible transcript 4)
- DDX28 (DEAD-box helicase 28)
- DKK1 (dickkopf Wnt signaling pathway inhibitor 1)
- DNAJB1 (DnaJ heat shock protein family (Hsp40) member B1)
- DUSP1 (dual specificity phosphatase 1)
- DYRK1A (dual specificity tyrosine phosphorylation regulated kinase 1A)
- DYRK2 (dual specificity tyrosine phosphorylation regulated kinase 2)
- EGFR (epidermal growth factor receptor)
- EGR1 (early growth response 1)
- EGR2 (early growth response 2)
- FASTKD5 (FASTK mitochondrial RNA regulator 5)
- FUT1 (fucosyltransferase 1 (H blood group))
- FZD7 (frizzled class receptor 7)
- GABPB1 (GA binding protein transcription factor subunit beta 1)
- GATA2 (GATA binding protein 2)
- GSPT2 (G1 to S phase transition 2)
- GTF2B (general transcription factor IIB)
- HIC2 (HIC ZBTB transcriptional repressor 2)
- HOXA1 (homeobox A1)
- ID2 (inhibitor of DNA binding 2)
- IER2 (immediate early response 2)
- IER3 (immediate early response 3)
- IER5 (immediate early response 5)
- IGF2BP3 (insulin like growth factor 2 mRNA binding protein 3)
- INHBB (inhibin subunit beta B)
- JADE2 (jade family PHD finger 2)
- KLF4 (KLF transcription factor 4)
- KLHL9 (kelch like family member 9)
- MAFF (MAF bZIP transcription factor F)
- MAK16 (MAK16 homolog)
- MAT2A (methionine adenosyltransferase 2A)
- MCL1 (MCL1 apoptosis regulator, BCL2 family member)
- MED17 (mediator complex subunit 17)
- NET1 (neuroepithelial cell transforming 1)
- NFIL3 (nuclear factor, interleukin 3 regulated)
- NFKBIA (NFKB inhibitor alpha)
- NOL11 (nucleolar protein 11)
- OSR2 (odd-skipped related transciption factor 2)
- PDGFA (platelet derived growth factor subunit A)
- PER2 (period circadian regulator 2)
- POLR1C (RNA polymerase I and III subunit C)
- PPIF (peptidylprolyl isomerase F)
- PRDM2 (PR/SET domain 2)
- PRR15L (proline rich 15 like)
- PTPRO (protein tyrosine phosphatase receptor type O)
- RBM15 (RNA binding motif protein 15)
- RNF138 (ring finger protein 138)
- RPP38 (ribonuclease P/MRP subunit p38)
- RRS1 (regulator of ribosome synthesis 1)
- RSBN1 (round spermatid basic protein 1)
- SERTAD2 (SERTA domain containing 2)
- SERTAD3 (SERTA domain containing 3)
- SGK1 (serum/glucocorticoid regulated kinase 1)
- SIRT1 (sirtuin 1)
- SLC30A1 (solute carrier family 30 member 1)
- SLC61A1 (solute carrier family 61 member 1)
- SMAD7 (SMAD family member 7)
- SMG8 (SMG8 nonsense mediated mRNA decay factor)
- SNAI2 (snail family transcriptional repressor 2)
- SOX4 (SRY-box transcription factor 4)
- SOX9 (SRY-box transcription factor 9)
- SRI (sorcin)
- SUV39H1 (SUV39H1 histone lysine methyltransferase)
- TBPL1 (TATA-box binding protein like 1)
- TCF7L2 (transcription factor 7 like 2)
- TFAP2C (transcription factor AP-2 gamma)
- TGFBR3 (transforming growth factor beta receptor 3)
- TGIF1 (TGFB induced factor homeobox 1)
- TIMM9 (translocase of inner mitochondrial membrane 9)
- TLE4 (TLE family member 4, transcriptional corepressor)
- TSKU (tsukushi, small leucine rich proteoglycan)
- USP1 (ubiquitin specific peptidase 1)
- WEE1 (WEE1 G2 checkpoint kinase)
- ZBED5 (zinc finger BED-type containing 5)
- ZFP36 (ZFP36 zinc finger CCCH-type)
- ZFP36L2 (ZFP36 like 2 zinc finger CCCH-type)
- ZNF107 (zinc finger protein 107)
- ZNF217 (zinc finger protein 217)
